# CPC003 HCC515 24H-thiothixene-10.0

Organism: Homo sapiens
Source: Enrichr library LINCS L1000 Chem Pert
Set type: genes differentially expressed after treatment with a drug or compound
Resource: https://clue.io/

Up-regulated or higher (120):
- CBFA2T2 (CBFA2/RUNX1 partner transcriptional co-repressor 2)
- ACTR1A (actin related protein 1A)
- COL1A1 (collagen type I alpha 1 chain)
- ADGRG1 (adhesion G protein-coupled receptor G1)
- MARS1 (methionyl-tRNA synthetase 1)
- ARHGAP33 (Rho GTPase activating protein 33)
- LSM14A (LSM14A mRNA processing body assembly factor)
- HBB (hemoglobin subunit beta)
- DNMT3L (DNA methyltransferase 3 like)
- APOE (apolipoprotein E)
- CFAP45 (cilia and flagella associated protein 45)
- GPR12 (G protein-coupled receptor 12)
- ASAP2 (ArfGAP with SH3 domain, ankyrin repeat and PH domain 2)
- CRAT (carnitine O-acetyltransferase)
- AMOT (angiomotin)
- CAPN9 (calpain 9)
- ARID4B (AT-rich interaction domain 4B)
- CA12 (carbonic anhydrase 12)
- EI24 (EI24 autophagy associated transmembrane protein)
- TBC1D9B (TBC1 domain family member 9B)
- CRISP3 (cysteine rich secretory protein 3)
- FBXO11 (F-box protein 11)
- ELP4 (elongator acetyltransferase complex subunit 4)
- DLGAP4 (DLG associated protein 4)
- AKR1C2 (aldo-keto reductase family 1 member C2)
- GHR (growth hormone receptor)
- BATF (basic leucine zipper ATF-like transcription factor)
- POLD4 (DNA polymerase delta 4, accessory subunit)
- NOTCH1 (notch receptor 1)
- IL22RA1 (interleukin 22 receptor subunit alpha 1)
- DAP (death associated protein)
- ETV2 (ETS variant transcription factor 2)
- ABHD5 (abhydrolase domain containing 5, lysophosphatidic acid acyltransferase)
- GPD2 (glycerol-3-phosphate dehydrogenase 2)
- LMO4 (LIM domain only 4)
- HUS1 (HUS1 checkpoint clamp component)
- DNAJC9 (DnaJ heat shock protein family (Hsp40) member C9)
- C2orf68 (chromosome 2 open reading frame 68)
- HTR5A (5-hydroxytryptamine receptor 5A)
- NRG1 (neuregulin 1)
- GUCY1B1 (guanylate cyclase 1 soluble subunit beta 1)
- GUCY1B2 (guanylate cyclase 1 soluble subunit beta 2 (pseudogene))
- DLGAP1 (DLG associated protein 1)
- CDS2 (CDP-diacylglycerol synthase 2)
- CRISP1 (cysteine rich secretory protein 1)
- COL6A3 (collagen type VI alpha 3 chain)
- ETS2 (ETS proto-oncogene 2, transcription factor)
- QKI (QKI, KH domain containing RNA binding)
- CTAG2 (cancer/testis antigen 2)
- ACTG1 (actin gamma 1)
- CXCL10 (C-X-C motif chemokine ligand 10)
- EIF5A (eukaryotic translation initiation factor 5A)
- KBTBD11 (kelch repeat and BTB domain containing 11)
- CDC40 (cell division cycle 40)
- RADX (RPA1 related single stranded DNA binding protein, X-linked)
- GNB5 (G protein subunit beta 5)
- CLTA (clathrin light chain A)
- FAM53C (family with sequence similarity 53 member C)
- BAZ2A (bromodomain adjacent to zinc finger domain 2A)
- CLASP2 (cytoplasmic linker associated protein 2)
- CLCN7 (Cl-/H+ antiporter 7)
- FFAR2 (free fatty acid receptor 2)
- TAX1BP1 (Tax1 binding protein 1)
- XPNPEP1 (X-prolyl aminopeptidase 1)
- DSG2 (desmoglein 2)
- EP400 (E1A binding protein p400)
- CDK2 (cyclin dependent kinase 2)
- LMF2 (lipase maturation factor 2)
- GRAMD2B (GRAM domain containing 2B)
- DNAH3 (dynein axonemal heavy chain 3)
- EPRS1 (glutamyl-prolyl-tRNA synthetase 1)
- GMNN (geminin DNA replication inhibitor)
- CIZ1 (CDKN1A interacting zinc finger protein 1)
- CASQ2 (calsequestrin 2)
- RPL39L (ribosomal protein L39 like)
- CLEC7A (C-type lectin domain containing 7A)
- CDH3 (cadherin 3)
- TRIM13 (tripartite motif containing 13)
- DKK3 (dickkopf Wnt signaling pathway inhibitor 3)
- SMC1A (structural maintenance of chromosomes 1A)
- CR2 (complement C3d receptor 2)
- CACYBP (calcyclin binding protein)
- ARHGAP32 (Rho GTPase activating protein 32)
- CDK2AP1 (cyclin dependent kinase 2 associated protein 1)
- EPPK1 (epiplakin 1)
- ABI2 (abl interactor 2)
- CLPX (caseinolytic mitochondrial matrix peptidase chaperone subunit X)
- CACNA1D (calcium voltage-gated channel subunit alpha1 D)
- DCAF17 (DDB1 and CUL4 associated factor 17)
- CA4 (carbonic anhydrase 4)
- ABL1 (ABL proto-oncogene 1, non-receptor tyrosine kinase)
- CEP72 (centrosomal protein 72)
- HDAC6 (histone deacetylase 6)
- DEFB1 (defensin beta 1)
- ARHGAP28 (Rho GTPase activating protein 28)
- CHRDL1 (chordin like 1)
- KDM4B (lysine demethylase 4B)
- ANXA2P1 (annexin A2 pseudogene 1)
- MVB12B (multivesicular body subunit 12B)
- CPNE6 (copine 6)
- NAXD (NAD(P)HX dehydratase)
- SPP1 (secreted phosphoprotein 1)
- CRK (CRK proto-oncogene, adaptor protein)
- XK (X-linked Kx blood group antigen, Kell and VPS13A binding protein)
- DBP (D-box binding PAR bZIP transcription factor)
- BBS1 (Bardet-Biedl syndrome 1)
- TRIM2 (tripartite motif containing 2)
- CASP10 (caspase 10)
- OAT (ornithine aminotransferase)
- DECR1 (2,4-dienoyl-CoA reductase 1)
- CD80 (CD80 molecule)
- CRADD (CARD and death domain containing adaptor protein)
- FRS2 (fibroblast growth factor receptor substrate 2)
- ZNF821 (zinc finger protein 821)
- KANSL1L (KAT8 regulatory NSL complex subunit 1 like)
- CHRND (cholinergic receptor nicotinic delta subunit)
- CA5BP1 (carbonic anhydrase 5B pseudogene 1)
- GALR2 (galanin receptor 2)
- HBS1L (HBS1 like translational GTPase)
- DCPH1 (damage control phosphatase 1)

Down-regulated or lower (38):
- APOA1 (apolipoprotein A1)
- CD8B (CD8 subunit beta)
- PYY (peptide YY)
- CLCA2 (chloride channel accessory 2)
- ATG9A (autophagy related 9A)
- KPNA6 (karyopherin subunit alpha 6)
- ITCH (itchy E3 ubiquitin protein ligase)
- PTMA (prothymosin alpha)
- AURKA (aurora kinase A)
- ARL3 (ARF like GTPase 3)
- TIMM9 (translocase of inner mitochondrial membrane 9)
- BCL2 (BCL2 apoptosis regulator)
- AMH (anti-Mullerian hormone)
- DUSP3 (dual specificity phosphatase 3)
- FRAT2 (FRAT regulator of Wnt signaling pathway 2)
- LMX1B (LIM homeobox transcription factor 1 beta)
- BCAT2 (branched chain amino acid transaminase 2)
- ATP8B4 (ATPase phospholipid transporting 8B4 (putative))
- SOX11 (SRY-box transcription factor 11)
- WSB2 (WD repeat and SOCS box containing 2)
- PTPRC (protein tyrosine phosphatase receptor type C)
- CHD9 (chromodomain helicase DNA binding protein 9)
- DNAJC2 (DnaJ heat shock protein family (Hsp40) member C2)
- MAP2K7 (mitogen-activated protein kinase kinase 7)
- EPHB1 (EPH receptor B1)
- DEGS1 (delta 4-desaturase, sphingolipid 1)
- PTPN1 (protein tyrosine phosphatase non-receptor type 1)
- ZC2HC1C (zinc finger C2HC-type containing 1C)
- ABHD2 (abhydrolase domain containing 2, acylglycerol lipase)
- GATA3 (GATA binding protein 3)
- CACNA1I (calcium voltage-gated channel subunit alpha1 I)
- OXCT1 (3-oxoacid CoA-transferase 1)
- WNT7A (Wnt family member 7A)
- WWC2 (WW and C2 domain containing 2)
- PAFAH1B3 (platelet activating factor acetylhydrolase 1b catalytic subunit 3)
- OGT (O-linked N-acetylglucosamine (GlcNAc) transferase)
- BRWD1 (bromodomain and WD repeat domain containing 1)
- ZSCAN2 (zinc finger and SCAN domain containing 2)
